Organism: Homo sapiens
Source: Enrichr library LINCS L1000 Chem Pert
Set type: genes differentially expressed after treatment with a drug or compound
Resource: https://clue.io/

Up-regulated or higher (43):
JUP WDTC1 CES1 NFKBIA AKR1C3 FLRT3 EGFL6 SRC P4HTM NEBL SPRED2 FBLN1 H1-2 CCL20 GAS1 HLA-DQA1 MLF2 AKR1C2 RFX5 VAMP1 XIST SFTPC C2CD5 IFRD2 AKR1C1
COBL SULT1A1 LIMCH1 SHC1 NR2F1 ZNF638 DPP4 TMSB15A GRAMD1C NR4A2 H2BC12 EPS8 SFTPA2 ADIRF TRIM2 ZBTB20 SFTPB TSPAN1

Down-regulated or lower (106):
PFKP IGHM EIF1AY DNAJB6 ADH5 SMS TCF4 P4HA2 RIOK3 TPM1 IL1RAP HILPDA SLC2A5 RBP1 CCNA2 AK4 CA1 LY6D IGFBP5 F3 HSPA2 F13A1 GPI COL5A1 UAP1
CKAP4 SERPINE2 HK2 SPINK2 SERPINE1 LCP1 LOX PLAGL1 DDX3Y GLIPR1 GGH BASP1 ALDH1A3 FABP7 CD24 SLN AMIGO2 NRN1 ARMCX3 IL1R2 ECI2 MICAL2 PHLDA1 IGKC BZW2
RGS4 MTHFD2 EPHA3 ALDH2 KRT6B BNIP3L NIBAN1 JCHAIN S100A7 CXCL12 DACT1 LMO4 TMEM45A KDM5D GRB10 TGFBI ACTC1 PFKFB3 TUBA4A TNS1 GLS MOK PGK1 GCA G0S2
MARCKS FKBP11 SLC2A1 STC2 MUC5B ITGA6 PRSS23 GPX3 HSP90AA1 FOSL1 SLC39A14 ACTN1 SORL1 DLK1 VDAC1 SIRT3 RAD23B LRRC17 IGFBP3 HLA-DQA1 PDIA6 SLC16A3 BCAT1 ITGB1BP1 AUTS2
PNP BNIP3 EGLN3 PTHLH PDIA3 ENO1

Gene set: LJP007 HA1E 24H-KW-2449-10
